K562 PD173074 1ΜM 24H
Homo sapiens, Enrichr library Sciplex Drug Perturbation Signatures 2025

Set type: genes differentially expressed after treatment with a drug or compound
Resource: https://jaspar.elixir.no/

Up-regulated or higher (499):
ABCC5 ABHD2 ACTG1 ACTN4 ACYP2 ADAMTSL4 ADD1 ADGRV1 AFG2A AGO3 AHCTF1 AHDC1 AKAP8L AKAP9 ALG8 AMFR AMN1 ANKRD13C ANKRD17 ANO6 ANXA1 AP2S1 AP3B1 APPBP2 ARAP3
ARHGEF12 ARID1A ARID3A ARID4B ARL15 ARL2BP ASXL1 ASXL2 ATF7IP2 ATM ATP11B ATP2B4 ATP5F1E ATP5MF ATXN3 AVL9 BAZ1A BCL11B BCL2L1 BCL2L13 BCL9L BCLAF1 BLTP2 BLVRB BRD4
BSG C2CD2 CALU CAMK2G CAND1 CAPN7 CAPZA1 CAPZB CASTOR2 CBFB CCAR1 CCNY CCSER2 CD320 CD53 CD63 CD81 CDC42 CDH12 CDK12 CDYL CEP57L1 CEP83 CERS4 CFAP161
CHAF1A CHIC2 CIRBP CLASP2 CLCN3 CLEC16A CLIC4 CLINT1 CLPTM1 CMBL CMC4 CNST COG5 COPA COPB2 COQ4 CPQ CREB1 CRK CRLF3 CST3 CTCFL CTDSPL CTSB CTTN
CUL1 CUL5 CUTA CYBA CYRIB DCAF10 DCAF5 DCAF6 DCTN2 DDX39B DDX6 DENND4C DFFA DGCR8 DIAPH1 DIAPH2 DLG1 DNAJC1 DNAJC5 DOCK8 DROSHA DSCAM DYNC2I1 DYRK1A EEA1
EEF2 EIF2AK2 EIF3B EIF3M ELL2 ELOVL6 ELP2 ENO1 ENPP3 ENSA EPB41L2 EPC2 EPHB6 ERBIN ERCC1 ESYT1 EXOC1 EXOC4 EXOC6 EXOC6B EXOSC1 EZH2 EZR F11R FAM114A1
FAM120A FAU FBXL13 FBXL17 FBXL20 FCHSD2 FNBP4 FNDC3B FOSL1 FOXRED2 FSCN1 FTL FUS G3BP2 GABPB1 GALNT12 GAPDH GATA2 GATD1 GDI2 GDNF GIPC1 GLG1 GLYR1 GMPS
GNA12 GORASP2 GOT2 GPAA1 GPATCH8 GPC5 GPR137 GPR158 GRB2 GRID1 GRIK1 GRIN2D GTSF1 H1-10 H3C4 HADHA HBG1 HBG2 HECTD1 HECTD4 HERC2 HIBADH HIPK2 HM13 HMGCR
HNRNPM HS3ST3B1 HSD17B11 HSP90AA1 IGBP1 IGSF1 IL27RA ILRUN INPP5B IP6K1 IQGAP2 IST1 KAZN KEL KIF13A KIF13B KIF22 KIF2A KLC4 KLHL18 KMT2B KRT8 LARP1 LARP4B LARS1
LARS2 LATS1 LIN52 LMNA LRBA LRIG1 LTBP1 LY6E LYAR LYRM4 MACC1 MAN1A1 MAP2K2 MARCHF3 MAU2 MBNL1 MCM3 MCU MDH2 MED13L METTL15 MICU1 MIER1 MIMS1 MORC3
MPHOSPH9 MRPS18B MRPS25 MTDH MTR MUSK MYBL2 MYH9 MYO18A MYO19 MYO1D NAP1L1 NCOA2 NCOA4 NDUFB2 NEK7 NEK9 NETO2 NFU1 NIBAN2 NLK NOL4L NPEPPS NPLOC4 NRBP1
NSUN4 NUB1 NUCB1 NUDC NUMBL NUP153 NUP62 NVL ODF2 OLA1 OS9 P2RX1 P4HA1 PABPC1 PAXIP1 PCM1 PDPR PFKFB4 PGPEP1 PGRMC2 PHACTR2 PHF21A PHLPP1 PIP4K2A PIP5K1A
PITPNA PKN1 PLEC PMEPA1 POLK POLR2E POLR2J3 POLR2L POLR3A POTEF PPARGC1B PPM1F PPP1R12A PPP1R9B PPP2R1B PPP4R3A PPRC1 PPT1 PRKCA PRKD2 PRKDC PRKRA PRKRIP1 PRPF4 PRPF8
PRRC2B PRRC2C PRSS21 PSMA7 PSPC1 PTGES3 PTK7 PTP4A2 PTPN11 PTPRB PTPRS PUS7 QPRT QTMAN RAB1A RAB2A RAB31 RAB3GAP1 RAB40C RAB6A RANBP10 RERE RESF1 RFX2 RHOBTB3
RHPN2 RICTOR RNF115 RNF138 RNF24 RNGTT RPL14 RPL30 RPL32 RPL37 RPL5 RPLP2 RPN2 RPRD1A RPS2 RPS27A RPS29 RPS6 RPS6KA2 RPS6KA5 RPSA RPUSD3 RRN3 RSRP1 RTN4
SACK1A SAMD8 SAMSN1 SAPCD2 SCAF11 SCARB1 SDHAF3 SEC24D SEC31A SENP5 SERTAD2 SF3B3 SFT2D2 SFTPA2 SIK2 SLC19A1 SLC25A15 SLC25A16 SLC29A2 SLC35G2 SLC44A2 SLC7A5 SLC9A8 SLCO2B1 SMARCA4
SMARCC1 SMG6 SMIM13 SMIM44 SMURF2 SNRPB SNU13 SORBS1 SOS2 SPTBN1 SQLE SREBF2 SRFBP1 SRGN SRMS SRRM2 SRSF4 SSBP1 SSBP2 SSR3 STIM1 STK24 STXBP3 STXBP5 SURF4
SYCP2 TAC4 TAGLN2 TAOK3 TASOR TATDN1 TAX1BP1 TBC1D32 TBC1D5 TBC1D9B TCERG1 TEC TENM1 TET1 TEX15 TMEM131L TMEM267 TMEM41B TMEM63A TMEM87B TNIK TOP3A TOPBP1 TPI1 TPM4
TPX2 TRAF5 TRAP1 TRIP4 TRNT1 TRPS1 TRUB2 TTC28 TTC3 TUBA1B TUBB UBAP2 UBE2K UBE2M UBE2R2 UBE2S UBE4A UBR3 UBXN7 UGGT2 UHMK1 UNC13D USO1 USP21 USP32
USP33 UTP14A UTP20 VAC14 VCPIP1 VGF VIM VOPP1 VPS41 VPS72 WASL WDR43 XIAP XPNPEP3 XRCC3 XRRA1 YARS2 YWHAG ZMYM2 ZNF124 ZNF791 ZSCAN5A ZSWIM6 ZZZ3

Down-regulated or lower (499):
WSB1 HERC1 TRIM27 HELZ LNPK NMT1 FAM135A ANK1 RNF216 ZFYVE9 ZCCHC7 PRKAR2A ITGA5 HNRNPU FEM1B FTH1 ADAM10 NUP214 ARID4A ZFR MAP4 GBE1 ELOVL5 TMOD3 R3HDM2
TAF2 PLCL1 EPRS1 CFLAR CERS6 GATAD2B GTF2E2 DCAF7 SAFB FGF13 TBCE ZNRF3 PPP2R5A ATAD2B NMU TRAPPC10 PSMD14 MDC1 USP24 FANCC RCC1 TRAF3 LETM1 PPHLN1 UQCRH
IARS1 HEPH PSMA1 SLC31A1 MGA GNGT1 ZFAND3 VPS29 VMP1 NUP188 TRPC4AP SLC7A1 RRAS2 RAB8B ETNK1 ZNF83 ATXN2L TASOR2 AKR1B10 RC3H1 FAF1 TANC2 MACO1 MAP7D3 GSK3B
NRDC DNM2 LUZP1 MAST2 TSLIG1 TYK2 EIF3H CALN1 RCC2 UVRAG RHBDD2 TRIM24 SLC7A11 ASAP1 PIGU GALNT2 UIMC1 NUP160 TPR CDC45 GAPVD1 TMEM135 L2HGDH RELN MELK
DDX52 MPZL1 UBE2E1 SMYD3 PRKAR2B RPL28 EPB41 MAP1B CHCHD3 ACOX1 LCORL POLR1B MYCBP2 FKRP TANGO2 MAPK14 MPC1 DYNC1H1 STXBP4 PABPC4 PROC TBC1D14 DST BAIAP2L1 EEIG2
NFE2L2 PKP4 TPT1 CTNNBIP1 SEPTIN9 CHCHD6 GRAP2 DPH6 EIF5AL1 PPP6C ALG13 BTBD7 ASPM MTCL2 TMEM120B CD2AP LIMS1 DHDDS EPS15 SFPQ ARHGAP5 DCHS2 DDIT4 CENPF RRP15
KCMF1 PPP3CA CFH RORA VPS13B ATRX MAML2 PTBP3 IQGAP1 MLXIP NPRL3 PDSS2 BCAT1 NLN WARS2 TFDP2 IPO5 NIPBL ZNF789 MTRFR BMP2K CYTH1 SLC25A3 TOP3B TAOK1
SPIDR RPL18 GOLGA4 HIP1 GCLM OXSR1 ARHGAP15 GLUL MICAL2 STK4 SLC35D4 ENOX2 MYO6 SCAI YTHDF2 TNNT1 SNX29 LIN9 COPS6 TMEM230 BUB1 CKAP5 KANSL1 PARN GAB2
CBFA2T2 UBA2 MOB3B URB1 PSMA5 SUPT20H PKM SUGP2 RPL8 CELF1 MRNIP SSBP3 DRC8 SDC3 TFCP2 ZNF280B HS2ST1 ST6GAL1 SLC25A21 UCK2 PTPN7 DNAJC11 PI4KA CENPP ZRANB2
CLTCL1 PAN3 UBE4B SEMA3A FYCO1 ATXN2 EIF3A KIF14 ACSM3 PCNT TIMP1 TULP4 SS18L2 DOCK6 PUM3 MCFD2 KIF3B GART KIF2C SLC3A2 RPS15 MACF1 FBXL5 RNF13 VPS13D
FAM168A NDUFS1 DIAPH3 ATP2C1 EEF1A1 SMAD3 YES1 KRT18 STRIP2 UBA6 CD151 NARS1 MAP3K5 STT3A KSR1 DCP1A PRPF40A CLN6 SLC20A1 TRNAU1AP TIAM2 LRPPRC LDHA PTRH2 PTK2
XPR1 CTBP2 PUM2 NFIA ZEB2 RSRC1 FBXO42 ATF5 HIPK3 RPS16 MTCL1 IMMP2L MOSMO FBXW7 SLC25A33 RCOR1 TRAPPC8 KMT2C RAPGEF1 KIF20B AIG1 SUSD6 ITGB3BP ANO10 RBL1
MED23 P4HB GNPDA1 PITPNB ERO1A ATAD2 PTPN4 CHD9 UBR5 EXT1 AGAP1 HBE1 CBR4 ASRGL1 SETX LUC7L KRIT1 NR2F2 KCNH5 MED13 PA2G4 WARS1 AFF1 TM9SF2 PDE3B
RHOQ PRKCSH HBS1L CAMKMT IGF2BP2 ITCH TCEA1 RSL1D1 ANKS6 CHD4 XPO5 ITPRID2 CDC27 AGPS BPTF PPP2R5C SLC6A8 ATG7 KDM5B SLC6A6 RFWD3 RBM4 CBX5 TCF12 LETMD1
ZDHHC14 POLR1A DUSP16 NR6A1 PDCD10 ATP7A SREK1IP1 BRI3BP RAB3GAP2 FAF2 TMEM245 SYAP1 BRCA1 ECE1 RPL27A HNRNPH1 CEP152 HSPA4 SNX6 TNRC6A STRN3 BMPR1A ABL1 CCDC57 GNAQ
DDI2 PAFAH1B2 DNAJC6 ACBD6 FOXK1 RANBP9 NR3C1 UBN2 SH2B3 DENND5A TMBIM6 EMC3 ARFGEF1 ATAD5 UBR1 MKLN1 MTHFD1L FER CMTM4 ZC3H13 RBM6 ZNF804B PPP1R14C PPP1R12B TBPL1
ZNF148 CYFIP1 PICALM STRBP KMT2A GSR H4C3 ITFG1 MTMR2 PDE4D HNRNPA2B1 ESF1 ZBTB11 GGT7 CYTH3 ASNS ATG2B RCL1 HSPA9 RAD51B PRR16 ARL13B HMBOX1 NBAS OSBPL6
HP1BP3 FANCA SYNJ2 ARHGAP21 SNRPA ACTR3 SLC15A4 EYA3 HOMER1 SCAF4 CARD11 HDAC1 PSMB1 FAM13B ELP4 TBCK ATOSA SND1 DCTN4 SLC2A3 LDLR VRK3 HERC4 SMC6 HIBCH
OSBPL9 UTP4 MON2 USP48 RASSF3 SCFD2 POM121C WRN PSME4 MPHOSPH10 WWOX SUGCT AKAP11 LEPROT FLNB ANKRD27 FAM117B DIP2B PPP3CB SCN9A USP34 XXYLT1 CLASP1 JPT1 MAPK1
SRPK2 CRKL TAF15 RPS6KC1 ARL8B MYLIP PPARD TSC22D2 HSPA5 CPOX IPO7 TNFAIP8 TPM3 TFRC RBBP4 MDN1 SLC38A1 EHBP1 TFR2 LRRC69 FASTKD1 PCDH9 CNOT6 BCR
